CPC004 PC3 24H-chloroxine-10.0
Homo sapiens, Enrichr library LINCS L1000 Chem Pert

Set type: genes differentially expressed after treatment with a drug or compound
Resource: https://clue.io/

Up-regulated or higher (52):
DRD2, DYNC2LI1, COPS8, ASRGL1, DCAF10, CEP76, ATN1, CCL25, ANP32A, UBE2C, PMPCA, CCL18, AKR1C2, CDH3, VIPAS39, CASP1, C2CD5, DNAH9, DLEC1, PSMD10, NR0B2, CROCC, GCLC, PSMB5, ATP6V1D,
IL16, ADH5, COPS7B, RBM15B, JUN, BTF3P11, SNCA, AP2S1, FUT1, IGHM, CDC14B, HECW1, ARHGEF18, ST3GAL6, ITGB3, PNLIPRP2, DNMT3L, CRB1, STXBP2, SLC27A3, FBXO9, NR2F6, XK, CPD, HIC2,
GRID2, ZWINT

Down-regulated or lower (15):
ALDH6A1 ARHGAP15 CENPC CHD3 CPNE6 DFFB DHRS2 DPYD DSP EID1 ELK4 EML3 HADHA HFE HSPH1
